Organism: Homo sapiens
Source: Enrichr library LINCS L1000 Chem Pert
Set type: genes differentially expressed after treatment with a drug or compound
Resource: https://clue.io/

Up-regulated or higher (96):
SHTN1 ATF5 EPOR GTF2H3 MTMR1 IL13RA1 FLT1 IL4R ARID5B CCNB1 ARFIP1 BMP10 XIST H2AX DLEC1 PLS1 ATP5PF SOX11 ITGA2 AMDHD2 SOS2 EDNRA ERG28 LEPR ASB4
TJP1 DDX31 ABHD2 DGCR6L NOL3 FGF8 ZNF451 CYTH1 SORBS3 RASGRF1 ADH5 CCDC144A TRIM13 CELF3 ADAP1 SLC14A2 ELAVL4 C1orf35 BIRC5 IL21R ADRA2A CLDN15 PRCP AGA CYP1A2
FRZB IKZF1 CHCHD7 NPRL3 BCL6 MACROH2A1 CYP51A1 EIF3A FOXF1 LGI1 NTRK2 ARHGAP11A APBA1 CCNB2 PAX8 CCHCR1 ATP6V1F ERG C1GALT1 TIPARP HS3ST3A1 ADRA2B APOBEC3A DPH2 LAP3
BTBD2 ATP6V0E1 DAB2 USP14 DRD1 PMS2P3 FLNA ALDOB CASP1 CPN2 CNOT3 C11orf71 ARIH1 ITPR1 DMWD BACH1 CRISP1 ANXA11 NSUN5 PKLR PCGF2

Down-regulated or lower (99):
ACTR5, ADGRE3, AGGF1, AKT1, ALAD, ALOX12, ALOX12B, ANKLE2, AQP1, ARHGDIB, ARL4C, ASAH1, ATP5F1D, ATP6V1D, BEX4, BICD2, BOP1, C6orf62, CARMIL1, CD55, CDHR1, CDKN2D, CEP135, CES3, CHRNA4,
CLDN7, CLEC16A, CMAS, CPNE6, CRB1, DAXX, DDX5, DUSP3, EED, EIF4EBP1, ERLIN1, FERMT2, FOLH1, FZD7, GABRG2, GFI1B, GMPR2, GP9, GYS1, HDC, HHLA1, IDUA, IL6ST, IPO9, JMJD6,
KCNS3, KIAA0485, LAMB4, MAPKAPK5, MFNG, NEUROD6, NOS3, NPHS1, NR1H2, NR2E3, NR3C1, NRP1, PAFAH1B3, PIGH, POLR1HASP, PRODH, PROS1, PRPF18, PSME2, PVALB, PVR, SATB1, SH3BP5, SLC26A1, TANC2,
TGFBR2, TIMM17B, TM9SF1, TMT1A, TP53BP2, ULK2, XBP1, XPNPEP2, ZNF783, ZNF79, ZNF839, ZNF84, ZNF93, ZNHIT1, ZNHIT2, ZNHIT6, ZNRF4, ZP2, ZPBP, ZRSR2, ZSCAN12, ZSCAN16, ZYX, ZZEF1

Gene set: CPC015 A549 24H-clobetasol propionate-10.0
